Organism: Rattus norvegicus
Source: Enrichr library TG GATES 2020
Set type: genes differentially expressed in rat or human cells and tissues after a compound
Resource: https://toxico.nibiohn.go.jp/english/

Genes (317):
Abcg5, Spg7, Wars2, Selenow, Acsl3, Ncapd2, Tmem120a, Ptgis, Hyls1, Ugt2b34l1, Mgme1, Rad51b, Hlcs, Asah2, Dixdc1, Shf, C1qb, Klrg1, Cpt1b, RT1-Ba, Adss1, C8h11orf65, Bub1, Ttk, Hsdl2,
Hs6st1, Aldh1a1, Trim2, Tyms, Slco1a4, Slc13a5, Miox, Prelid2, Tk1, Mnd1, Sh3yl1, Trip11, Adh4, Nupr1, Adam22, Rtn4rl2, Fads2, Gas6, Nap1l3, Dact2, C2cd5, Rabl2, Cd68, Lrp5, Dab1,
Slc43a1, Saxo6, Nap1l1, Zfp322a, Cyp7a1, Ptprs, Ephx1, Dennd2d, Ltc4s, St3gal1, Tnfaip2, Amot, Mterf2, Snx10, Rab30, Acmsd, Fhit, Cidea, Lrp11, Tsc22d1, Rtn4, Irs3, Orc3, Immt, Acadvl,
Pgrmc2, Nipal2, Pter, Aqp3, Mcu, Atf5, Sox7, Ehhadh, Gcdh, Edil3, Fcna, Sgcb, Ccl6, Wfdc3, Cd8a, Pdcl3, Polg, Cyp4a1, Abcg8, Dlgap5, Obp3, Acad10, Hibch, Inhbe, Acat1,
LOC100911506, Gnai3, Pdcd4, Tspo, Slc25a20, Ect2, Nubpl, Bbs2, Unkl, Maf1, Slc46a1, Rfx5, LOC102550606, Cyp2d4, Vwa8, Thnsl1, Ifit1, Acot8, Cyp17a1, Cd63, Dio1, Cd46, Aldh5a1, Kif20a, H6pd,
Cacna2d3, Zfp35-ps1, Tusc3, Oxsm, Grtp1, Lrrc71, Mmd2, Tnfrsf11b, Nat8, Pex11a, Tep1, S100g, Cyfip2, Sparc, Lrrc40, Epb41l5, Awat1, Anxa7, Acot2, G0s2, C18h18orf54, Adh7, Papss2, Epcam, Cd38,
Ica1, Sbspon, Slc4a4, St6galnac4, Slc16a13, Pttg1, Slc25a15, Cyp4a3, Praf2, Pts, Gca, Asb5, Ccdc62, Tmbim7, Gstm3, Mpzl2, Itgal, Inhba, Abcc3, Rnf141, Thnsl2, Rprm, RT1-Da, Cyp2j4, Sorl1,
Angptl2, Rpusd4, Sri, Pdk4, Ppp2r1b, Gramd2b, Cyp2t1, Npdc1, LOC100911946, Cited2, Acot9, Adgrg2, Gsta3, Abcb1a, Arpp19, Clmb, Eci1, Klf11, Aqp7, Adh1c, Spmip11, Hdc, Spc24, Mipep, Acbd4,
Aig1, Decr2, Fem1b, Ctps2, Retsat, Bmf, Epb42, Itgb2, Magee1, Wdfy1, Nusap1, LOC134484068, Ccl21, Acot4, Hyal3, Ly86, Ocln, Rbp7, TIC1, Cenpw, Pex19, Aldh1a7, Nr1i3, Pelo, Capg,
Slc25a12, Kif22, Rxrg, Ccdc17, Mup4l1, Cyp1a2, Stac3, Lrp3, Acad11, Smc2, Gemin8, Zwint, Gatb, Parvb, Hsph1, Mad2l1, Fads1, Glyatl2, Tmem14c, GM4961, Cxadr, Abhd2, Zdhhc2, Aco1, Hadhb,
Mgat4b, Fbxo27, Cpt2, GM14744, Coa5, Cd37, Hmgcl, Crat, Knstrn, Vopp1, Abhd15, Apoa4, Sugct, Slc66a3, Phf19, Serpina7, Spa17, Cdkn3, Adam15, Vnn1, Etfdh, Adig, Slc27a2, Pnpla3, F5,
Acot1, Ahsp, Ccna2, Chchd6, Ndufv3, Decr1, Sesn1, Pik3c2g, Rbp2, Asns, Cd74, Tkfc, Lrpprc, Me1, Arpin, Enc1, Tmem86a, Cdkl2, Tsx, Gpr146, Extl1, Acaa2, Cemip2, Coq10a, Atp2b2,
Ugp2, Acacb, Caprin1, Cyp2u1, Ech1, Spink1, Osgepl1, Slc22a8, Hadha, Bub1b, Cd5l, Tmcc2, Palmd, Tmem163, Nim1k, Dbi, Ca1

Gene set: 3d BZD
